# Locuses With Decreased DNA Methylation In Limbic Lobe Region Of AD Vs Control GSE72778

Organism: Homo sapiens
Source: Enrichr library HDSigDB Human 2021
Set type: gene signatures collected for Huntington's disease research
Resource: https://www.hdinhd.org/

Genes (653):
PFN2 EYA3 TAOK3 RAB1C HELLS MED18 ANKRD53 ARMC9 RBPMS UFD1 CRB2 ETFRF1 NPTX2 AXIN2 AHCYL2 POLR1A CCDC93 PAH ECD NDNF RIIAD1 ARL5B HK2 MARK2 HIF3A
SNHG10 DOCK8 TMEM161A SLC44A3 TENM2 RPS4X TBC1D22B ZNF284 ADGRF3 RAB1B LEMD3 GLRX KLF3 RASGRP3 RACGAP1 EFHC2 DST RSL1D1 VWA5A NECAB1 INTS9 DUSP4 TBL2 GPATCH2 TRIM13
MAP1B MAST4 VEPH1 MAPRE2 ARTN SAMD13 PNISR PNPLA3 CAGE1 GALK2 GTPBP1 EIF1AY MAP3K1 RPF1 SEMA5B PITPNC1 FYTTD1 SAP130 PPP1R16B NLGN4X CHFR CFAP126 SLC25A31 KRR1 CPEB3
ALG14 NCOR2 ARHGAP18 CIDEB NME1 HGF NRXN1 TG ZC3H14 EGLN1 SLC38A11 NAT10 PCDHGA4 HDAC7 KRCC1 EBF2 POLR3A NRG3 FOXJ1 PILRB NR2F2 CLHC1 ZNF490 KLC2 CCDC110
DTWD2 ARID2 TLL1 CORO1C MAF SOD2 BTBD19 PHACTR1 MRPS18A RBBP4 HSPB1 GNL1 RAD51 FRRS1 MED12L SNAP23 MACF1 PCDH15 RTN4 TMEM209 PDE4D HLA-DRA DLC1 GMNN TNFAIP3
AGER SLC3A2 VTI1A SOX13 ZNF221 CASP8 PCYT1B PRR7 RAD51B GALNT5 DRC9 SPATA17 FOXN2 ANKRD28 TAF1 CC2D2A IFTAP COL19A1 ANO6 SCN4B ATAD2B AUH TLR3 METTL15 HAS1
PAK6 ABHD2 LMBR1 CDKL1 WFDC1 DNAJB4 TMED10 RARG PAX8 ANKRD34A CDH8 HNRNPUL1 VOPP1 FAM219A OR12D2 PSMD13 ZNF839 FGFR1 FBXO11 ARSB PSMA3 MCMBP LY6E NR2F1 CREB3L4
ODC1 BUB1B CCDC174 HYAL4 LHFPL6 UBR5 HLA-DQA2 CREM ABCC5 USP41P MBD2 ZNF728 SEMA3A NTM PROX2 MTARC2 ZHX3 ZNF189 CHORDC1 RND3 SLC9A4 LTB4R2 AOPEP DZIP1 PTPN3
EIF1AX TTC21B PASD1 PHTF1 HPS5 TRIM10 DNAI7 FER YEATS4 HP1BP3 TSPYL6 FKBP11 ALPL ZNF718 RABGEF1 IFI44L ZNF716 PCSK1 NUDCD2 ZFP36L2 UQCRC2 MASTL MTRFR ZFYVE21 LMAN2L
AGTRAP CFAP69 DOCK4 CHD1 ATAD5 TRAF3IP2 FXYD5 SMARCD1 MTF2 KTI12 HTR2A CTNNA3 MIR155HG USP18 ILRUN TXNRD1 KDM5D SOD3 CCDC9 PATZ1 XK AFF1 FNDC3A ANXA4 TEAD2
BRCA1 QRICH1 SPC25 PNO1 CNOT1 UBE2G1 OR12D1 EP400 PXDC1 DIO2 RAD21 PNMA1 ZHX2 CMTM7 KLHL3 TRAM2 ALDH18A1 LRCH1 RPP30 EDNRB SHMT2 PDE1A EIF4G1 MYO1D BUB1B-PAK6
UBA1 CCDC152 POP1 TAGAP PCDHGB2 MIDEAS SLC12A8 MEF2C PLEKHA2 SPAG5 GRIK4 IMMP2L TPST1 TXNDC12 SNHG5 TACC2 SLC39A1 URB1 RIDA LYPLA2 TAP1 ZNF732 RUBCN ELOVL5 ZNF235
GRIN2B MBNL1 ATP5IF1 BPGM PCDHGA2 DDX1 DBF4 HIF1AN TMEM217 LRRC31 IQCB1 ARHGAP11A PPM1D BPNT1 BCO2 THSD4 ZFAND3 TRIM37 SCYL2 PTDSS1 NOM1 EPRS1 TOX4 CRACR2B SLC25A30
COXFA4 MAML2 POLR2L LAMC1 MAP3K13 METTL15P1 ARHGAP12 ZNF804A MARK1 MT2A TMEM217B STYXL2 UNC5D SGK1 FAM149B1 TRIP4 MAPKAP1 HSPG2 POLQ ZIC4 KCNQ1 PCLAF ZNF595 MR1 HSP90B2P
ADGRV1 FGF14 ARHGAP5 PCDHGB1 GPR19 NOC2L RASA3 CARD11 PLEKHA8 PLPBP MTHFD2 RBM6 UNC13D BTBD3 PLEKHA8P1 SVIL EXO1 BET1 TMC1 GPATCH4 ADAMTS12 NLGN4Y RPTOR MIR124-2 NUP98
DSE SMARCC2 EFNA5 CLTC CHRM2 TSC22D1 NPFFR1 DOCK11 CFL2 NCOA4 RPS27A FGF12 GLRX5 RPL35A RSAD2 DYSF VPS26C SLCO3A1 KDM1B SLC7A11 NFKBID VDAC1 ATRX MKLN1 HLA-DQA1
SMG8 NOA1 HADHA RBMS2 SMUG1 HK1 ALKBH8 CBLN2 SERPINE1 FERMT2 TAF12 PRDM16 MT1X CCDC86 POU1F1 PAN2 STAT2 MPZL3 FGL2 PSMB9 SPOP SNRPB TSPYL1 POLG2 PSMD5
PSEN1 HMGA2 CXXC5 ARPP21 LRRN1 NME2P1 MLLT10 RAB2B DYNLT4 TFAP2B CPEB4 XPO1 SFRP1 MAT2B RGS2 PRPS2 TGIF1 MAD1L1 KIAA0753 DNM3 FHAD1 SIN3A NTF3 POU6F2 NXN
PROSER1 NFIA CIMIP2C UBTD2 IL7 IFT46 TRIM52 CTXN2 SPEN NAB2 HDAC9 RNF150 USP3 EAF2 HNRNPD TBC1D1 CWF19L1 TAP2 HMBOX1 DAZAP2 LMNA HUWE1 SLC25A38 ERO1A PDLIM3
ZFP91 RUNX2 TEAD1 FAM91A1 HMMR TSPAN4 UGGT2 PLCXD2 TMED2 CNOT11 H2AZ2 PKM YIPF6 AK2 ANK1 HSP90B1 TENT5A GALR1 SYNPO2L PCDHGA3 OPHN1 LMAN2 SNX7 SKAP2 RAB33B
CACHD1 TAF1L SIX4 MYOF OPCML DNAH11 CTPS2 TAFA2 ZNF117 EHMT2 CDH13 SETD5 UBL3 PSMC1 ZNF708 ZC3H4 PCDHGA1 SPTLC3 DPY19L1 IDH3A H2BC5 TRNT1 ANO10 CEP112 GSTM2
KIF11 COPZ2 UBP1 TGFB3 NCAPG2 COA4 CORIN SELENOI MTRF1 RPL19 SIL1 EXOC4 ARID5B SLC17A6 GRAMD2B PCNX2 WDR17 LTB4R PUM2 MID1 HDLBP KCNIP1 TSLIG1 SUPT3H DUSP19
LEF1 SKP1 MAP3K14 KCNAB1 DOCK5 NME2 PTGS1 CAMK2D HEPH YTHDC1 PSMC4 CYB5B ANTXR2 NUDT13 TMT1A CADPS DKKL1 SLC4A10 ZBTB24 WDR11 ASB7 MTCH2 CFLAR GOSR2 SPATA7
CHST9 PTGES3 TXNDC5 DNMT3A MCL1 DDX52 P3H1 TMEM135 UBR4 PLEC APEH NTRK2 CCDC146 METAP2 MED31 HPCAL1 HADHB RIOK1 PSMC2 CERS6 NPLOC4 IL17RA NR2C2 GPATCH8 TMSB4X
SPIDR REPS1 CANX KLK10 DHX9 FBXO38 PDE8B ADAMTSL2 NME1-NME2 CNOT12 NTRK3 DNAI1 GNAQ DAB1 CTNNA2 KCNJ6 SIAE COL1A2 OAT ZNF90 SCAF1 TMEM108 MOV10 CNTNAP5 FAT1
USP37 RAG2 GNMT ZNF726 RGMB LHFPL1 SMIM3 P4HA1 CHRM3 CREB5 HARS1 LRRTM3 HAPLN2 ARHGAP22 LOXL4 PSMB1 ATG16L1 RERE TRRAP UBE2I TACO1 MYBL2 COQ3 IGF1R ATN1
THADA THOC2 CACNB2

Study: GSE72778
